Organism: Homo sapiens
Source: Harmonizome dataset LINCS L1000 CMAP Chemical Perturbation Consensus Signatures
Set type: small molecule perturbation
Association: gene-small molecule associations by differential expression of gene following small molecule perturbation
Measurement: gene expression by L1000 assay

Increased expression (109):
B3GAT1, LINC00574, DOCK5, XIAP, IKZF2, KIR2DL1, CBLN1, NOCT, CASP2, HNRNPL, GCNT4, IFNA7, ZNF286A, SP4, CHAT, KIR3DL1, CEACAM21, PFKL, SLC25A30, STC2, CDK18, IL1RAPL2, SLC5A7, OR10H3, CHD2,
ADARB2, PFDN2, PRAMEF12, IFNA4, SUPT3H, PRDM14, PKD1L1-AS1, ANKRD34C, PRORP, CYLC1, FAM76A, ADM, CDKAL1, RNF122, NPPA, LUZP2, DHX35, PRSS53, PCDHA3, CYP27B1, OR10J1, PTMA, CRISP1, PRL, SHOX,
ZIC1, SLC5A5, ZFHX3, IFNA16, CDH2, PKD2L2, GPX5, IL19, SUPV3L1, SLC17A6, ELAVL2, SMAD9, MAB21L1, NPAS3, LINC00652, BDNF, MYOZ3, AMELX, ASIC2, OR7A5, ASH1L, DLX4, OR2C1, TPBG, PCDHGB6,
CLSPN, PLK1, NCSTN, GATM, HERC2P3, PSG4, PODNL1, HSPA8, HIVEP3, IFNA21, RAB8B, CNNM2, GREB1L, TTC22, FLT3, SCN8A, DKK1, ADCYAP1, GJC1, NHLH1, FSD1, APLP1, LRRC75B, TMEM243, CNNM1,
SPIN2A, ADAMTS12, OR1A1, NALF2, GML, NHLH2, PGAP2, CALR, TRPM3

Decreased expression (49):
STAT5B, CTNND1, MRPS16, QPCT, EVI5, MRPS2, MAGEB1, BTG2, DUSP3, CCR7, DUSP13B, CLTC, XIC, UBAC1, ZDHHC3, NXN, PCGF3, SPAM1, PTGS1, SMG8, IFT74, DOCK4, DOLK, PNOC, CCND2,
IKZF1, DNAJC9, FAM131A, NBL1, CXCL9, HOXB9, EPHB6, CLDN14, HSPA4L, STAT5A, MANSC1, LYN, CXCL11, TEX11, IL23A, RAP2C, SLC2A8, NUSAP1, HDHD3, PRKAR2B, OAZ3, PSMD2, CREBL2, GBP1

Gene list: BRD-K13752834
